LJP005 MCF10A 24H-GSK-690693-10
Homo sapiens, Enrichr library LINCS L1000 Chem Pert

Set type: genes differentially expressed after treatment with a drug or compound
Resource: https://clue.io/

Up-regulated or higher (113):
SLC31A2 LRRFIP1 NT5E AHNAK SOX9 HOPX LGALS3 MVP AREG TAGLN GPRC5A HMGA2 TNIP1 PXDC1 TFPI2 EFEMP1 MYL9 ANXA3 CTSB IGFBP7 GRAMD2B MTMR11 IL1A LAMB3 F3
TUBB6 TUBB2A BASP1 STXBP1 TMBIM1 ICAM1 POLD4 RRBP1 VEGFC RFTN1 SFN FXYD5 EGFR CD24 SLC16A3 CCN1 ALCAM PEG10 KLF6 LPXN PTHLH CLTB DKK1 LIMA1 MFAP5
EREG AUTS2 MAFF C6orf62 FHL1 PLS1 ARL4C SDC4 EZR CAV1 PDGFC CTNNAL1 IER3 TIMP2 LAMC2 DKK3 MS4A1 THBS1 WNT5B G0S2 MET JCHAIN SERPINB2 AMIGO2 GADD45B
INHBA CDC42EP3 ITGBL1 SERPINB7 CYP1B1 ANXA2P2 ETS1 S100A10 OPTN AMOTL2 LGALS1 FERMT2 TAGLN2 ANXA5 NIBAN1 VIM COMP CAMK2N1 ADAM19 TPM2 ANXA2 MXRA7 SEMA3C MICAL2 ANXA1
CTSS FN1 MGLL CCND1 TGFBI WIF1 CYTH1 EMP1 RIN2 IL6ST PLAU SERPINE1 MYBL1

Down-regulated or lower (41):
- FAM13A (family with sequence similarity 13 member A)
- ASRGL1 (asparaginase and isoaspartyl peptidase 1)
- PSAT1 (phosphoserine aminotransferase 1)
- MAGEA12 (MAGE family member A12)
- ODC1 (ornithine decarboxylase 1)
- RGS5 (regulator of G protein signaling 5)
- SRSF7 (serine and arginine rich splicing factor 7)
- CPE (carboxypeptidase E)
- HOXA5 (homeobox A5)
- SLC6A8 (solute carrier family 6 member 8)
- MDK (midkine)
- COL6A2 (collagen type VI alpha 2 chain)
- MAGEA6 (MAGE family member A6)
- AKR1C3 (aldo-keto reductase family 1 member C3)
- RGS2 (regulator of G protein signaling 2)
- HES1 (hes family bHLH transcription factor 1)
- WASF3 (WASP family member 3)
- KDM3A (lysine demethylase 3A)
- ID2 (inhibitor of DNA binding 2)
- CALB1 (calbindin 1)
- PRUNE2 (prune homolog 2 with BCH domain)
- AKAP7 (A-kinase anchoring protein 7)
- DDIT4 (DNA damage inducible transcript 4)
- UBE2S (ubiquitin conjugating enzyme E2 S)
- COL3A1 (collagen type III alpha 1 chain)
- ASS1 (argininosuccinate synthase 1)
- H4C3 (H4 clustered histone 3)
- CDH6 (cadherin 6)
- BZW2 (basic leucine zipper and W2 domains 2)
- SPP1 (secreted phosphoprotein 1)
- TFRC (transferrin receptor)
- ITFG1 (integrin alpha FG-GAP repeat containing 1)
- LOC100505650
- ID1 (inhibitor of DNA binding 1)
- MAGEA3 (MAGE family member A3)
- PIH1D1 (PIH1 domain containing 1)
- PIK3C2B (phosphatidylinositol-4-phosphate 3-kinase catalytic subunit type 2 beta)
- GAS1 (growth arrest specific 1)
- FOS (Fos proto-oncogene, AP-1 transcription factor subunit)
- KRT13 (keratin 13)
- SCGB2A1 (secretoglobin family 2A member 1)
